Organism: Homo sapiens
Source: Harmonizome dataset Tahoe Therapeutics Tahoe 100M Perturbation Atlas
Set type: drug perturbation
Association: gene-drug perturbation associations by differential expression of gene following drug perturbation
Measurement: gene expression by RNA-seq

Increased expression (100):
- ERRFI1 (ERBB receptor feedback inhibitor 1)
- GPRC5A (G protein-coupled receptor class C group 5 member A)
- SCD (stearoyl-CoA desaturase)
- NPM1 (nucleophosmin 1)
- HNRNPA2B1 (heterogeneous nuclear ribonucleoprotein A2/B1)
- APP (amyloid beta precursor protein)
- FMNL2 (formin like 2)
- PCBP2 (poly(rC) binding protein 2)
- RPS18 (ribosomal protein S18)
- HSP90AB1 (heat shock protein 90 alpha family class B member 1)
- CAPRIN2 (caprin family member 2)
- EEF2 (eukaryotic translation elongation factor 2)
- HSPA5 (heat shock protein family A (Hsp70) member 5)
- BCAR3 (BCAR3 adaptor protein, NSP family member)
- DYNC1H1 (dynein cytoplasmic 1 heavy chain 1)
- POTEF (POTE ankyrin domain family member F)
- PGK1 (phosphoglycerate kinase 1)
- MYH9 (myosin heavy chain 9)
- EREG (epiregulin)
- ANKRD11 (ankyrin repeat domain 11)
- RAI1 (retinoic acid induced 1)
- AHNAK (AHNAK nucleoprotein)
- KMT2C (lysine methyltransferase 2C)
- IGF2BP3 (insulin like growth factor 2 mRNA binding protein 3)
- UBC (ubiquitin C)
- SYNCRIP (synaptotagmin binding cytoplasmic RNA interacting protein)
- EZR (ezrin)
- RPL3 (ribosomal protein L3)
- TOP1 (DNA topoisomerase I)
- USP9X (ubiquitin specific peptidase 9 X-linked)
- XPO1 (exportin 1)
- ADAM17 (ADAM metallopeptidase domain 17)
- ATP13A3 (ATPase 13A3)
- PHLDB2 (pleckstrin homology like domain family B member 2)
- ITGB1 (integrin subunit beta 1)
- ENO1 (enolase 1)
- ADAR (adenosine deaminase RNA specific)
- RERE (arginine-glutamic acid dipeptide repeats)
- PRRC2A (proline rich coiled-coil 2A)
- LDHA (lactate dehydrogenase A)
- TPM3 (tropomyosin 3)
- YWHAG (tyrosine 3-monooxygenase/tryptophan 5-monooxygenase activation protein gamma)
- ADGRG6 (adhesion G protein-coupled receptor G6)
- MACF1 (microtubule actin crosslinking factor 1)
- TMEM41B (transmembrane protein 41B)
- TNPO1 (transportin 1)
- GPAT3 (glycerol-3-phosphate acyltransferase 3)
- YWHAE (tyrosine 3-monooxygenase/tryptophan 5-monooxygenase activation protein epsilon)
- EIF4G2 (eukaryotic translation initiation factor 4 gamma 2)
- SFPQ (splicing factor proline and glutamine rich)
- PTPN12 (protein tyrosine phosphatase non-receptor type 12)
- SMURF1 (SMAD specific E3 ubiquitin protein ligase 1)
- FLNB (filamin B)
- OGA (O-GlcNAcase)
- SOCS6 (suppressor of cytokine signaling 6)
- UBA1 (ubiquitin like modifier activating enzyme 1)
- PHC3 (polyhomeotic homolog 3)
- KDM3A (lysine demethylase 3A)
- DNAJC5 (DnaJ heat shock protein family (Hsp40) member C5)
- MAT2A (methionine adenosyltransferase 2A)
- DENND5A (DENN domain containing 5A)
- SPTBN1 (spectrin beta, non-erythrocytic 1)
- CENPF (centromere protein F)
- MATR3 (matrin 3)
- ARHGAP5 (Rho GTPase activating protein 5)
- DSCAM (DS cell adhesion molecule)
- TXNIP (thioredoxin interacting protein)
- CKAP5 (cytoskeleton associated protein 5)
- MT1X (metallothionein 1X)
- NCKAP1 (NCK associated protein 1)
- MLLT10 (MLLT10 histone lysine methyltransferase DOT1L cofactor)
- PRKDC (protein kinase, DNA-activated, catalytic subunit)
- HNRNPU (heterogeneous nuclear ribonucleoprotein U)
- HIVEP3 (HIVEP zinc finger 3)
- KMT2E (lysine methyltransferase 2E (inactive))
- PRRC2C (proline rich coiled-coil 2C)
- CELF1 (CUGBP Elav-like family member 1)
- NAV2 (neuron navigator 2)
- RBM39 (RNA binding motif protein 39)
- UBQLN1 (ubiquilin 1)
- ECT2 (epithelial cell transforming 2)
- AFAP1 (actin filament associated protein 1)
- TRIP12 (thyroid hormone receptor interactor 12)
- KLF6 (KLF transcription factor 6)
- RTTN (rotatin)
- SLC4A7 (solute carrier family 4 member 7)
- PYGB (glycogen phosphorylase B)
- HNRNPH1 (heterogeneous nuclear ribonucleoprotein H1)
- SLC20A1 (solute carrier family 20 member 1)
- SNX14 (sorting nexin 14)
- HNRNPA1 (heterogeneous nuclear ribonucleoprotein A1)
- IPO7 (importin 7)
- TOP2A (DNA topoisomerase II alpha)
- PTBP2 (polypyrimidine tract binding protein 2)
- PLEC (plectin)
- ITGB4 (integrin subunit beta 4)
- ZMYND8 (zinc finger MYND-type containing 8)
- SNRNP200 (small nuclear ribonucleoprotein U5 subunit 200)
- CSDE1 (cold shock domain containing E1)
- YWHAQ (tyrosine 3-monooxygenase/tryptophan 5-monooxygenase activation protein theta)

Decreased expression (100):
- GAPDH (glyceraldehyde-3-phosphate dehydrogenase)
- TP63 (tumor protein p63)
- TMSB10 (thymosin beta 10)
- HLA-B (major histocompatibility complex, class I, B)
- CADM2 (cell adhesion molecule 2)
- CD44 (CD44 molecule (IN blood group))
- GBE1 (1,4-alpha-glucan branching enzyme 1)
- HSP90B1 (heat shock protein 90 beta family member 1)
- ZDHHC14 (zDHHC palmitoyltransferase 14)
- FTL (ferritin light chain)
- VIM (vimentin)
- EHBP1 (EH domain binding protein 1)
- EGR1 (early growth response 1)
- CSMD3 (CUB and Sushi multiple domains 3)
- RPS19 (ribosomal protein S19)
- RPS8 (ribosomal protein S8)
- NFAT5 (nuclear factor of activated T cells 5)
- RAB7A (RAB7A, member RAS oncogene family)
- PSD3 (pleckstrin and Sec7 domain containing 3)
- HERC4 (HECT and RLD domain containing E3 ubiquitin protein ligase 4)
- RPL37A (ribosomal protein L37a)
- SP100 (SP100 nuclear body protein)
- RPS6 (ribosomal protein S6)
- P4HB (prolyl 4-hydroxylase subunit beta)
- RPL35A (ribosomal protein L35a)
- DPYD (dihydropyrimidine dehydrogenase)
- IMMP2L (inner mitochondrial membrane peptidase subunit 2)
- MAP1LC3B (microtubule associated protein 1 light chain 3 beta)
- HDAC9 (histone deacetylase 9)
- RIGI (RNA sensor RIG-I)
- EPHA4 (EPH receptor A4)
- TNS3 (tensin 3)
- TPT1 (tumor protein, translationally-controlled 1)
- SEMA3A (semaphorin 3A)
- RPL36 (ribosomal protein L36)
- INTS6 (integrator complex subunit 6)
- PDIA3 (protein disulfide isomerase family A member 3)
- LOC102724023 (glutamine amidotransferase class 1 domain containing 3B)
- RPL28 (ribosomal protein L28)
- TTC3 (tetratricopeptide repeat domain 3)
- VDAC1 (voltage dependent anion channel 1)
- PMP22 (peripheral myelin protein 22)
- MCTP1 (multiple C2 and transmembrane domain containing 1)
- RPLP2 (ribosomal protein lateral stalk subunit P2)
- NPAS2 (neuronal PAS domain protein 2)
- AKAP9 (A-kinase anchoring protein 9)
- NR2F1 (nuclear receptor subfamily 2 group F member 1)
- RPL36A (ribosomal protein L36a)
- ACTG1 (actin gamma 1)
- NEK10 (NIMA related kinase 10)
- S100A9 (S100 calcium binding protein A9)
- PRELID2 (PRELI domain containing 2)
- SMURF2 (SMAD specific E3 ubiquitin protein ligase 2)
- PATJ (PATJ crumbs cell polarity complex component)
- SLCO1B3 (solute carrier organic anion transporter family member 1B3)
- RPS25 (ribosomal protein S25)
- RPLP1 (ribosomal protein lateral stalk subunit P1)
- JUN (Jun proto-oncogene, AP-1 transcription factor subunit)
- ZSWIM6 (zinc finger SWIM-type containing 6)
- TP53 (tumor protein p53)
- SGK1 (serum/glucocorticoid regulated kinase 1)
- RPL34 (ribosomal protein L34)
- RPL8 (ribosomal protein L8)
- ERC2 (ELKS/RAB6-interacting/CAST family member 2)
- TSC22D2 (TSC22 domain family member 2)
- RPL12 (ribosomal protein L12)
- PLSCR1 (phospholipid scramblase 1)
- GOLGB1 (golgin B1)
- RPL35 (ribosomal protein L35)
- EIF4G3 (eukaryotic translation initiation factor 4 gamma 3)
- RPL37 (ribosomal protein L37)
- RPL26 (ribosomal protein L26)
- ANKRD12 (ankyrin repeat domain 12)
- BPTF (bromodomain PHD finger transcription factor)
- IFIH1 (interferon induced with helicase C domain 1)
- MBD5 (methyl-CpG binding domain protein 5)
- RPL19 (ribosomal protein L19)
- KPNB1 (karyopherin subunit beta 1)
- IARS1 (isoleucyl-tRNA synthetase 1)
- HM13 (histocompatibility minor 13)
- SLCO1B3-SLCO1B7 (SLCO1B3-SLCO1B7 readthrough)
- TBCA (tubulin folding cofactor A)
- KCNMA1 (potassium calcium-activated channel subfamily M alpha 1)
- SLC39A10 (solute carrier family 39 member 10)
- CITED2 (Cbp/p300 interacting transactivator with ED-rich tail 2)
- RPL7A (ribosomal protein L7a)
- TMSB4X (thymosin beta 4 X-linked)
- RASAL2 (RAS protein activator like 2)
- TRIM56 (tripartite motif containing 56)
- CXCL8 (C-X-C motif chemokine ligand 8)
- RPL39 (ribosomal protein L39)
- ZBTB20 (zinc finger and BTB domain containing 20)
- SUPT3H (SPT3 homolog, SAGA and STAGA complex component)
- RPS21 (ribosomal protein S21)
- RPS28 (ribosomal protein S28)
- EGFR (epidermal growth factor receptor)
- RPS15 (ribosomal protein S15)
- FER (FER tyrosine kinase)
- SEMA3C (semaphorin 3C)
- HOMER1 (homer scaffold protein 1)

Set: Dapagliflozin ((2S)-1,2-propanediol, hydrate)_MIA PaCa-2
Dapagliflozin ((2S)-1,2-propanediol, hydrate) perturbation in MIA PaCa-2 cell line (Tahoe Therapeutics)
